FUT2
Homo sapiens, Harmonizome dataset LINCS L1000 CMAP CRISPR Knockout Consensus Signatures

fucosyltransferase 2 (secretor status included). The protein encoded by this gene is a Golgi stack membrane protein that is involved in the creation of a precursor of the H antigen, which is required for the final step in the soluble A and B antigen synthesis pathway. This gene is one of two encoding the galactoside 2-L-fucosyltransferase enzyme. Two transcript variants encoding the same protein have been found for this gene. [provided by RefSeq, Jul 2008] (NCBI Entrez Gene Database, 2524)

Link: https://ncbi.nlm.nih.gov/gene/2524
Set type: gene perturbation
Association: gene-gene associations by differential expression of gene A following perturbation of gene B
Measurement: gene expression by L1000 assay

Increased expression (250):
SLC38A1, CCP110, TXNDC9, PHACTR2, MAP7, BASP1, MYO6, HSPA1A, LIMCH1, HSPB8, AGR2, GATA6, XIC, CPB1, RHOB, NAV3, AMIGO2, PLAAT3, COL11A1, TFPI2, EVI2A, ISG15, TOX3, TRIB3, NAT1,
SHTN1, HMGCS2, DCLK1, DUSP5, PTGIS, THBS2, HSPH1, SLC39A6, ENOPH1, SLC25A46, STK39, ANKRD10, NNMT, GOLGA8A, GPRC5A, HTATIP2, RHOBTB3, IL6, NAXD, STAT1, IL6ST, PUDP, ZBTB35, CTSA, EGR1,
HSPA6, HOXC6, TFF3, MPDZ, CYP2B6, BAG3, MIR22HG, PDE10A, MYO1B, NUAK1, THBS1, RBKS, CCL19, TUFT1, DEGS1, PURA, PTER, SGK1, GOLM1, DOCK9, SYNE1, EZR, HACD3, PTGES, NPC1,
NXN, RBPMS, IFI30, ADCY9, CEL, CALD1, TGM2, BICC1, NELL2, EHD4, GALNT7, SHROOM2, ZMAT3, AMOTL2, BIK, TIGAR, SCARB2, KIF2A, LRRC15, SPR, BEX1, RETREG1, COTL1, SCAF11, TGFBI,
QSOX1, PCSK6, ZBTB38, DACH1, PPFIBP2, ESRP2, ENTPD1, MOCOS, KIF20A, FZD7, PPM1H, ZFPM2, STC2, PRRG1, HOXB7, GZMK, VCAN, GNG11, DSE, COMP, LEPROTL1, RTN4, LAMP5, MAN2A1, DDAH1,
FBLN1, ZNF536, SLC7A6, COL4A5, CCR7, S100A10, THSD7A, SPINK1, PTPRM, HACD1, IGF1R, RBL2, TOB1, DACT1, MITF, GLS, PLK2, TULP3, C1S, IFIT1, REPS2, ADGRF5, CHGB, CDKN1A, CHORDC1,
SFRP4, EFR3A, WSB1, LIMA1, PFDN4, ANKRD12, ZWILCH, FUCA1, CDS1, DPP8, MTCL1, PFKP, STK10, KRT18, DUSP10, ELF4, CCNA2, BAG2, LYST, CST6, DHRS2, HK2, IL7R, FBXL14, WIPF1,
NR4A1, DNAJA1, IKBKE, PTPN13, TBC1D2, FGFR1, VCAM1, PDLIM5, IL32, PCDH17, WASHC4, RTN2, MFAP4, H2BC5, SOWAHC, TNFAIP8, FNBP1, HSPE1, CDH11, TBC1D30, PDE8A, ACD, MFSD1, IFI44L, C3orf52,
LSM5, USP47, HSPD1, TMEM45A, GLIPR1, MB, PSD3, SLC25A13, ASAP2, INPP4B, MYC, SLC7A5, ARL6IP5, NBEA, GALNT12, TFF1, RNPS1, SASH1, C4BPB, RUFY3, NUDT9, SLC35D2, MAP2K1, PDE1A, KLF4,
WASL, GRIA2, DKFZP586I1420, CXCL13, LONP2, MBL2, AQP3, FLNB, TBC1D8, CORO1B, CUX1, DST, TCEAL9, ABAT, AKAP8, ADRA2A, GAB2, SLC20A1, MAFB, TSPAN1, RGS16, PROCR, PLCB4, FA2H, TENT5A

Decreased expression (250):
RPS4Y1, MME, LTF, IGFBP2, GABRP, EIF1AY, SLC47A1, LCP1, KDM5D, PUF60, PCK1, IVNS1ABP, GJA1, CEACAM1, H1-10, SELENOP, ID4, KRT5, H1-0, F3, IFITM1, TP53I3, S100A9, ID1, CSGALNACT1,
NES, KRT14, CX3CL1, EIF5A, MREG, GYPC, SLC15A2, MMP12, DLK1, SLC5A6, CXCL12, SLC6A14, FGG, RUBCNL, XPO7, PIN1, ANPEP, COL1A2, TIMP4, MUC16, APOD, FKBP1B, FCGBP, ID3, RGCC,
MDK, MT1X, MT1G, LTA4H, NQO2, NEBL, VPREB1, GLUL, PKP1, PRPF4, EDN3, KRT6A, CD59, SPRY1, IGLL1, BBOX1, DUSP6, RCAN1, MIA, SERPINB9, NHS, STOM, IGFBP5, KCNN4, CA2,
TUBA1A, SLC66A2, CRYBG1, IFRD2, GPM6B, VSNL1, SLC6A8, FCGRT, IFITM2, HBD, NTS, HMG20B, EIF5, PIP5K1B, PRKCA, FMO2, HEY1, SPARC, CHI3L1, DKK1, EYA2, CYB5A, CST1, ADD3, BAMBI,
BAX, DPEP1, EPAS1, TUBB2A, KRT6B, COL18A1, RHOC, MPP1, ATP1A1, S100A8, HMGCS1, PTN, SELENOW, BCL7C, BCL2A1, OPHN1, OLFM4, NSG1, CRABP1, CCK, HBB, ACTA2, EAF2, GPX2, AQP1,
CASP10, G3BP1, MST1, DHRS11, CRABP2, DCXR, PLPP3, SLC2A5, APOBEC3G, MT1H, ABCG2, BLVRB, TCTN2, GPD1L, CALML3, LRRC17, MSX1, CYP4F3, PRMT1, COL3A1, BCR, ALDH5A1, SNCA, ADH5, CALR,
A2M, THY1, MSLN, ASRGL1, UGDH, DIRAS3, RFNG, RPS6KA1, SPRR1B, GNG10, PIPOX, LIG1, CSRP3, SEC14L1, ETFB, TRIP10, VTCN1, CES1, PDE4B, FUS, SMARCD2, ADAM28, TIMM22, IMPA2, ZNF512B,
DYRK3, CYP27A1, FDPS, RBM34, LPAR6, SST, CDC20, PTHLH, PDLIM2, PADI2, AHSP, HSP90B2P, RNF167, CLDN8, TCEA1, NME4, PTPRE, MT1HL1, REXO2, CHST15, DDAH2, KLK11, ECI2, SDC3, SLC16A1,
PLP1, TPM2, GPC3, ANGPT1, SFN, MEN1, GDPD5, USP9Y, HAUS4, NUSAP1, CCDC85B, YES1, EPHB4, ITIH2, NDRG2, CHST2, TCTA, SELENBP1, EPB42, UBE2S, GMDS, RPL14, TIMM9, RASGRP2, MXRA7,
PTPRZ1, POLD1, CLIC5, CHRDL1, SERPINB1, RBM38, CALB1, CHODL, S100B, PAH, ORM1, STEAP1, PCSK1N, ATP2B4, CHST11, EIF2D, C14orf132, SERPINB6, DKK4, NBEAL2, CDC42EP4, GRB7, CD36, SERPINB4, GLRX5
